Gene set: GSE128730 7 V 5 NERATINIB HUMAN
Species: Homo sapiens
Database: Enrichr library RummaGEO DrugPerturbations 2025
Study: GSE128730
Set type: genes differentially expressed after treatment with a drug or compound
Resource: https://rummageo.com/

Up-regulated or higher (1141):
AARS1 ABCA3 ABCC1 ABCD4 ABHD14B ABHD4 ABTB1 ACAA2 ACAD10 ACD ACKR3 ACP5 ACSS3 ACTC1 ACVRL1 ADAMTS2 ADAMTSL3 ADCY6 ADGRA2 ADGRB1 ADGRG1 ADHFE1 ADM2 AEBP1 AGAP2
AGO4 AHNAK2 AHRR AIF1L AIG1 AJUBA ALDH1L1 ALDH1L2 ALDH2 ALDH3B1 ALDH5A1 AMIGO2 ANAPC16 ANK2 ANKEF1 ANKRD10 ANKRD11 ANKRD2 ANKRD33B ANKRD6 ANKRD63 ANKS1B ANTXR1 ANXA11 ANXA2
ANXA3 ANXA4 ANXA8L1 ANXA9 AP1G2 APEX1 APOBEC3G APOE APOL6 AREG ARFRP1 ARHGAP1 ARHGAP29 ARHGAP35 ARHGAP40 ARHGEF2 ARHGEF25 ARHGEF40 ARHGEF6 ARL2BP ARMC9 ARPIN-AP3S2 ARSA ARSD ARSG
ASAH1 ASNS ASS1 ATF3 ATF4 ATG13 ATOH8 ATP9A ATXN2L ATXN7L3B BACE1 BBC3 BBS1 BBS2 BCAM BCAS3 BCAT1 BCL3 BEAN1 BEND6 BEST1 BEX2 BEX4 BICRAL BLTP3A
BMF BMP1 BNC1 BPHL BRD3 BRPF3 BSG BTBD2 BTBD3 BTBD6 BTN3A1 C19orf33 C1R C1RL C3 C5 C6orf132 C6orf89 CACNA2D4 CACNB3 CACNG6 CALCOCO1 CALCOCO2 CALHM2 CAMK2D
CAMKK1 CAMKK2 CAMTA2 CAPN6 CARD11 CARD9 CARMIL2 CARS1 CASP1 CATSPER1 CAVIN2 CBX7 CCDC174 CCDC191 CCDC78 CCDC85A CCDC92 CCDC93 CCDC97 CCNI CD24 CD9 CDC42BPA CDC42EP1 CDH15
CDK19 CDS2 CEBPG CELF2 CELSR2 CERCAM CERS2 CES2 CES3 CFAP73 CFH CGREF1 CHAC1 CHMP4B CHMP4C CHORDC1 CHRDL1 CHST14 CHST3 CHURC1 CILK1 CIMAP1B CIRBP CITED2 CIZ1
CLDN1 CLDN15 CLIP3 CLSTN3 CMTM3 CNIH1 CNMD CNNM3 CNOT12 CNPPD1 COA5 COL7A1 COL8A2 COMMD7 COMT COX7A2L COXFA4L2 CPE CPNE2 CPQ CPVL CPXM1 CRBN CREBL2 CREBRF
CREG1 CRTAP CSDC2 CSF1 CSGALNACT2 CSNK1A1 CTDSP1 CTDSP2 CTHRC1 CTSA CTSD CTSF CTSH CUL9 CUX1 CYB5D2 CYBRD1 CYFIP2 CYP27A1 CYP2U1 CYP4V2 CYS1 CYTH3 CZIB DAPK1
DBNDD2 DDIT3 DDIT4 DDR1 DDX60L DENND2A DENND2B DENND6B DGCR2 DGCR6L DHRS3 DHX40 DKK3 DLG1 DLX2 DLX4 DMPK DMTN DNAJB2 DNAJC4 DNAJC6 DNAL4 DNASE2 DPYSL2 DRAM1
DSC3 DSCAM DTD1 DTX3 DTX3L DTX4 DYSF EAPP EBF4 ECH1 ECI1 EEF1A1 EEF1A2 EEF1G EEF2 EEIG1 EFEMP2 EFNA1 EFNB3 EIF1 EIF2AK1 EIF2AK4 EIF2S2 EIF2S3 EIF3L
EIF4EBP1 EMID1 EMP1 ENAH ENG ENO3 EPAS1 EPB41L3 EPCAM EPHA10 EPHX1 EPHX2 EPS8L2 ERAP1 ERBB3 ERFE ERGIC3 ERICH5 ERP29 ESYT2 EXD2 EXOC4 EXOC7 EXT1 FA2H
FAIM FAM120AOS FAM13B FAM20C FAM8A1 FARP1 FBLIM1 FBLL1 FBLN7 FBXO2 FBXO32 FBXO41 FBXO44 FBXO9 FBXW4 FBXW8 FCGRT FGD1 FGF13 FHAD1 FHIT FHL2 FILIP1L FKBP9 FLOT2
FLRT1 FLRT2 FLYWCH1 FMC1-LUC7L2 FNBP1 FNDC10 FOLR2 FOXO3 FOXO6 FRAS1 FSTL1 FTH1 FTL FYN FYRD1 FZD6 GABARAP GABARAPL1 GADD45B GALNT12 GALNT15 GANAB GARS1 GATAD1 GATD3
GCC1 GDA GFPT1 GFRA1 GGT7 GJD3 GLB1 GLMP GLT8D1 GLT8D2 GLYAT GMPR2 GNPTG GNS GPR108 GPR161 GPR78 GPT GPT2 GPX8 GRB10 GRB7 GREB1 GREB1L GRID1
GRN GSDMD GSDME GSE1 GSN GSTK1 GSTP1 GSTZ1 GTPBP2 GUSB H2AC25 H2AC6 H2BC12 H2BC5 H6PD HAUS4 HAX1 HCLS1 HDAC11 HDDC3 HEBP2 HECW1 HEG1 HEMK1 HERPUD1
HEXA HEY1 HGSNAT HIBADH HINT2 HIPK3 HKDC1 HLCS HNRNPF HOGA1 HOXB9 HPS1 HS6ST1 HSD3B7 HSPB6 HTRA3 IARS1 ICA1 ID1 ID3 IDNK IDUA IFI27 IFT140 IGDCC4
IGF2 IGFBP3 IGFBP6 IGFN1 IL13RA1 IL18 IL20RB IMPA2 ING4 INHBC INHBE INPP5B INPP5K INPPL1 IQCE IRF1 IRF2BPL IRF5 IRF9 ITFG1 ITGA3 ITGB4 ITM2B JDP2 JMY
JOSD1 JPH2 KANK2 KANSL3 KCNJ4 KCNS1 KCTD15 KCTD2 KDM4A KHNYN KLF11 KLF12 KLF13 KLF4 KLHDC2 KLHDC7B KLHL24 KLHL3 KLHL30 KRCC1 KRT17 KRT7 KRT80 LAMP1 LAMP3
LAPTM4A LARP6 LBX2 LGALS3BP LHFPL3 LHPP LIMCH1 LIMD2 LIMS2 LITAF LMNB2 LMNTD2 LMO4 LOC102724560 LONP1 LOX LOXL1 LRATD2 LRP10 LRRC41 LRRC75A LRRC8D LTBP3 LURAP1L LZTFL1
LZTS2 MAGED2 MAJIN MANBA MANSC1 MAP2K5 MAP2K6 MAP7D3 MAPT MARCHF8 MARCHF9 MARCO MARF1 MARS1 MARVELD1 MATK MATN2 MAU2 MAVS MAZ MBD6 MBIP MBNL2 MBTPS1 MDK
MED29 MEGF6 MEGF8 MELTF MEPCE MFAP5 MGAT4B MGST2 MIB2 MIMS2 MINDY1 MINDY2 MISP MKNK2 MKRN1 MKX MLLT6 MMP14 MNT MOCOS MOV10 MRAS MRC2 MROH6 MSRB2
MST1R MTA3 MTHFD1L MTHFD2 MTHFR MVB12B MXD4 MXI1 MXRA8 MYCL MYL5 MYLK MYO15B MYO16 MYO18A MYO1D MYO1E MYO3A MYO5B MYOM3 NARS1 NBPF1 NCAPG NCF2 NCOA2
NCOA7 NCOR1 NCSTN NDRG1 NDST1 NEDD9 NEK6 NEK9 NEO1 NFE2L1 NFE2L2 NFIB NFKBIA NIBAN1 NIPAL2 NIPSNAP1 NKX2-1 NLRX1 NMNAT2 NNMT NOP53 NOXA1 NPBWR1 NPIPA2 NPRL2
NQO1 NR3C1 NRSN2 NTN4 NUAK1 NUB1 NUCB1 NUCKS1 NUMA1 NUP210 NUPR1 NXPH4 NYNRIN OAS3 OBSCN OBSL1 OGFRL1 OLFML2A OPRL1 OPTN ORAI3 OS9 OSCAR OXA1L P2RX4
P3H2 P4HTM PABPC1 PABPC1L PACS2 PALM PARP12 PARP14 PARP6 PARP8 PARVA PARVG PATJ PATZ1 PAX8 PBXIP1 PCBP2 PCDHGA5 PCDHGB5 PCK2 PCMTD2 PCNX2 PCOLCE PDCD4 PDCD7
PDE6B PDGFB PDGFD PDGFRB PERP PGAP1 PGAP3 PGCKA1 PGGHG PGLS PGPEP1 PHC1 PHF2 PHF21A PHGDH PHLDA3 PHYHD1 PHYKPL PIEZO2 PIGV PIK3C2B PIK3R1 PIP4K2B PITPNM3 PKIG
PKN1 PKP2 PLA2G6 PLAC8 PLCB2 PLCD3 PLD3 PLEKHB1 PLEKHG4B PLXDC2 PLXNB1 PLXND1 PM20D2 PMEPA1 PMM1 PNMA2 PNPLA4 PNPLA7 PNRC1 PODXL POGLUT3 POU6F1 PPAN-P2RY11 PPARA PPIC
PPL PPM1H PPM1M PPP1R15A PPP1R3E PPP1R9A PRAG1 PRDX5 PRKACB PRKCA PRKCSH PRMT2 PRNP PROS1 PRR29 PRSS16 PRSS23 PRSS27 PSAT1 PSD4 PSPH PTGFRN PTGIS PTH1R PTK2B
PTK6 PTK7 PTP4A3 PTPN18 PTPN21 PTPN9 PTPRA PTPRJ PTPRM PTPRU PTTG1IP PXDC1 PXK PYCR1 PYGB PYROXD2 QARS1 R3HCC1 R3HDM2 RAB11FIP1 RAB15 RAB31 RAB32 RABL2A RACK1
RALGDS RAMP2 RAPGEF1 RARG RARRES2 RBCK1 RBM39 RBM5 RBPMS RCN1 RETREG1 RETREG2 RETREG3 RGPD1 RHOBTB3 RINL RIPK1 RMND5B RNF135 RNF144B RNF170 RNF185 RNF187 RNF207 RNF41
RPL10A RPL12 RPL13A RPL14 RPL15 RPL26 RPL3 RPL30 RPL4 RPL7 RPLP0 RPS27 RPS3A RPS4X RPS6 RRAGB RRAGD RSL24D1 RSPO4 RTL6 RTN3 RUFY1 RUSC2 RUSF1 RXRA
RYR1 S100A1 S100A10 S100A2 S100A6 SALL2 SAMD10 SAMD11 SAMD9L SAP30L SARS1 SAV1 SCAMP5 SCCPDH SCN4B SCNN1D SDC3 SDC4 SDK1 SDR42E1 SDSL SECISBP2 SEL1L3 SELENON SEMA3C
SEMA3G SEPTIN6 SEPTIN8 SERINC3 SERPINA5 SERPINB1 SERPINB6 SERPINF1 SERPINH1 SERTAD4 SESN2 SETBP1 SETDB1 SFTPA2 SGCE SGPL1 SH2D4A SH3PXD2A SH3TC2 SHARPIN SHFL SHISA9 SHISAL1 SHMT2 SIRPA
SIRT5 SIX5 SKIL SLC13A5 SLC16A2 SLC1A4 SLC1A5 SLC22A15 SLC24A1 SLC25A37 SLC29A3 SLC2A10 SLC2A11 SLC35D2 SLC35E2B SLC35F6 SLC38A1 SLC38A10 SLC38A2 SLC39A11 SLC3A2 SLC43A1 SLC44A1 SLC6A9 SLC7A11
SLC7A5 SLC9D1 SLFN5 SLIT3 SLPI SMAD6 SMAD7 SMAD9 SMARCC2 SMARCD3 SMIM14 SMIM19 SMOX SMPDL3B SNRPN SNTB1 SNX24 SNX33 SNX6 SOCS2 SOD2 SORBS3 SOS2 SOX30 SPACA9
SPATA20 SPECC1L SPINT2 SPIRE2 SPMIP4 SPNS3 SPPL3 SPSB3 SPTAN1 SPTBN2 SPX SQSTM1 SSH3 ST6GAL1 ST6GALNAC3 ST7L STAT2 STAT5A STAT6 STING1 STK16 STK4 STS SULT1C4 SUMF1
SUMF2 SUN3 SYNE1 SYNPO SYT12 SYT17 SYTL1 TADA3 TAGLN TBC1D2B TBC1D9 TBCK TBL1X TCEA1 TCEA2 TCN2 TCP11 TCP11L1 TCP11L2 TCTA TENM2 TENM3 TEX19 TEX264 TFAP2A
TGFB1I1 TGFB2 TGFBI TGIF1 TGM1 THNSL2 THRA TIMP2 TIMP4 TINAGL1 TK2 TKFC TLCD2 TLN2 TM6SF1 TM7SF2 TMC6 TMCC1 TMCO4 TMEM127 TMEM129 TMEM134 TMEM139 TMEM140 TMEM14C
TMEM178B TMEM179B TMEM184A TMEM254 TMEM260 TMEM268 TMEM35B TMEM42 TMEM43 TMEM50A TMEM9 TMEM98 TMSB4X TMX4 TNFAIP2 TNFAIP3 TNFRSF14 TNFRSF9 TNIP1 TNNI3 TNNT2 TNS2 TNS3 TOP1MT TPD52L1
TPM1 TPRA1 TPRG1L TRAM1 TRAM2 TRIB3 TRIM16 TRIM17 TRIM25 TRIM29 TRIM41 TRIM56 TRIM58 TRIM7 TRIOBP TRMT9B TRNP1 TRO TRPA1 TRPV4 TSC2 TSC22D3 TSNARE1 TSPOAP1 TTC12
TTC17 TTC28 TTC9 TTLL1 TTLL3 TUFT1 TULP4 TXNIP TXNRD1 UBA7 UBE2H UBE2J1 UBE3B UBTF UBXN2B ULBP1 ULK1 ULK2 UNC119B UPK3B USP19 USP25 USP30 USP40 VAMP2
VANGL2 VASH1 VAT1 VAV2 VEGFA VGLL3 VGLL4 VILL VIPAS39 VIPR1 VLDLR VPS39 VSIG10 VSIG2 VSIR VWA1 WARS1 WASF2 WASHC2A WASHC2C WASHC3 WDR25 WDTC1 WLS WNT3
WNT9A WWC3 XBP1 XPC XPOT YARS1 YIPF3 YJEFN3 YPEL1 YPEL3 ZBED3 ZBTB10 ZBTB4 ZBTB46 ZBTB47 ZCCHC3 ZCWPW1 ZDHHC1 ZER1 ZFAND3 ZFHX2 ZFP14 ZFP3 ZFP41 ZFP62
ZFP82 ZFP90 ZFTA ZFYVE9 ZHX2 ZIC2 ZIC5 ZKSCAN2 ZMAT1 ZMYND11 ZNF16 ZNF19 ZNF319 ZNF32 ZNF334 ZNF33A ZNF33B ZNF358 ZNF362 ZNF395 ZNF428 ZNF446 ZNF469 ZNF496 ZNF512B
ZNF532 ZNF581 ZNF592 ZNF618 ZNF623 ZNF629 ZNF664 ZNF699 ZNF740 ZNF76 ZNF783 ZNF827 ZNF853 ZNF862 ZP3 ZXDC

Down-regulated or lower (1142):
ABCA1, ABCE1, ABL2, ABRAXAS2, ACACA, ACOD1, ACOT7, ACSL3, ACSL4, ACTL6A, ACTN1, ACTN2, ACTN4, ACTR1A, ADAMTS1, ADAMTS12, ADAMTS6, ADGRB2, ADM, ADORA2B, AEN, AFF3, AFG2A, AGFG1, AGO2,
AGPAT5, AHCTF1, AJAP1, AK1, AK2, AKAP12, ALAS1, ALCAM, ALDH18A1, ALDH1A3, ALDH1B1, ALG8, ALYREF, AMPD2, AMPH, ANAPC1, ANAPC7, ANKLE1, ANKRD1, ANKRD13A, ANLN, ANO4, ANPEP, ANTXR2, ANXA6,
ANXA7, AOX1, AP1G1, AP1M2, AP4B1, APBB1IP, APLP1, ARF3, ARHGAP11A, ARHGAP22, ARHGEF10, ARID3A, ARID3B, ARID5A, ARMH4, ASPH, ASPM, ATAD2, ATAD3B, ATAD5, ATIC, ATL2, ATOX1, ATP2A2, ATP5F1B,
ATP5F1E, ATP5MC1, ATP5MC3, ATP5MJ, ATP5MK, ATP5PB, AURKA, AURKB, B3GNT2, BAG2, BAG3, BCAR3, BCCIP, BIRC3, BIRC5, BLM, BLTP3B, BMPER, BNIP3, BRIX1, BTAF1, BTG3, BUB1, BUB1B, BUB3,
BYSL, BZW1, BZW2, C11orf24, C11orf98, C19orf53, C1orf159, C4orf46, C5orf34, CA2, CALM3, CALR, CAMTA1, CAP1, CAPZA1, CCDC61, CCDC70, CCDC86, CCL20, CCN2, CCNA2, CCNB1, CCND1, CCND3, CCNE1,
CCNF, CCNK, CCT2, CCT3, CCT4, CCT6A, CCT7, CCT8, CD59, CD68, CD70, CD74, CDC123, CDC20, CDC25A, CDC37, CDC45, CDC6, CDCA2, CDCA5, CDCA8, CDH11, CDK1, CDK2, CDKN3,
CENPC, CENPE, CENPH, CENPI, CENPL, CENPN, CENPO, CENPW, CEP152, CEP170, CEP250, CEP55, CEP78, CFAP251, CHAF1A, CHD1, CHD7, CHST11, CHST15, CIP2A, CISD1, CKAP2, CKAP2L, CKAP5, CKS1B,
CKS2, CLDN11, CLDND1, CLN8, CLPB, CLSPN, CLTC, CLUH, CMC2, CMTM7, CNN2, CNOT7, CNTNAP1, COASY, COL12A1, COL13A1, COL17A1, COL6A1, COL8A1, COPZ1, CORO1A, CORO1C, COTL1, CPED1, CRABP2,
CREB3L2, CREB5, CRY1, CS, CSE1L, CSNK1E, CSNK2A2, CSPG4, CTBP2, CTCFL, CTNNAL1, CTPS1, CTSC, CTSV, CXCR4, CYB5B, CYCS, CYLD, DARS2, DAW1, DAZAP1, DBF4, DBF4B, DBI, DCBLD2,
DCLRE1B, DCTPP1, DDB1, DDIAS, DDX18, DDX24, DDX56, DEPDC1, DEPDC1B, DFFA, DHCR24, DHCR7, DHDDS, DHX15, DKK1, DLC1, DMBX1, DNA2, DNAJC21, DNM2, DNMBP, DNMT1, DNTTIP2, DOCK4, DPP9,
DRAP1, DROSHA, DSE, DST, DTL, DUS2, DUSP5, DYNC1H1, DYRK2, EBNA1BP2, ECD, ECI2, ECM1, ECT2, EDN1, EED, EEF1E1, EFNB2, EFTUD2, EGR2, EHD4, EIF2B3, EIF2B5, EIF3B, EIF3I,
EIF4A1, EIF4E, EIF4G1, EIF5A2, EIF5AL1, ELAC2, ELAVL1, ELL2, ELMOD1, ELOC, ELOVL3, EME1, EMP3, ENC1, ENO1, EPB41L2, EPG5, EPHA2, ERBIN, ERCC2, ERCC6L, ERI1, ERLIN1, ERRFI1, ESCO2,
ESM1, ESPL1, ESYT3, ETV4, ETV5, EWSR1, EXOSC10, EXOSC2, EZR, F3, FAF2, FAM162A, FAM216A, FAM219A, FANCA, FANCB, FANCG, FANCI, FANCM, FARP2, FARSA, FASN, FASTKD4, FASTKD5, FBL,
FDFT1, FDPS, FEN1, FGF1, FGF5, FGFR1, FGFR4, FHOD1, FKBP11, FKBP1A, FKBP4, FLNC, FMN1, FNDC3B, FOCAD, FOSL1, FOXD1, FOXRED1, FRYL, FUBP1, FXR2, FXYD5, G2E3, G3BP1, GABRA5,
GABRP, GALNT18, GALP, GAPDH, GAS6, GCN1, GDNF, GEMIN4, GEMIN5, GFPT2, GGH, GINS1, GINS2, GINS3, GINS4, GLB1L2, GLO1, GLRX3, GMNN, GNAI3, GNB4, GNG5, GNL3, GNPDA1, GNPNAT1,
GOT2, GPHN, GPN3, GPR3, GPRC5A, GPX3, GRAMD1B, GRB2, GREM1, GRID1, GRPEL1, GRWD1, GSPT1, GTF2A2, GTF2F2, GTPBP4, GTSE1, GUCY1B1, H2AZ1, H3-3B, HAT1, HAUS6, HAUS8, HBEGF, HDAC9,
HDGF, HDHD5, HEATR1, HELLS, HERC4, HHLA1, HIP1R, HIPK2, HIVEP3, HJURP, HMGA1, HMGA2, HMGB1, HMGCR, HMGCS1, HMOX2, HMX2, HNRNPAB, HNRNPH1, HNRNPH3, HNRNPL, HOOK2, HPRT1, HROB, HSP90AA1,
HSP90AB1, HSP90B1, HSPA2, HSPA4, HSPA4L, HSPD1, HSPE1, HSPH1, IDI1, IER5, IGF2BP2, IL11, IL12RB2, IL1A, IL1B, ILF2, ILF3, IMMT, IMP4, INA, INCENP, INSIG1, INSYN2B, IPO4, ISG20L2,
ITGA5, ITGA6, ITPRIPL1, IVNS1ABP, IWS1, JMJD6, JPT1, KATNAL1, KCNH8, KCNK5, KCNN4, KCTD4, KDR, KIF11, KIF14, KIF18B, KIF20B, KIF22, KIF23, KIF2C, KIFBP, KLHL18, KNL1, KNSTRN, KPNA3,
KXD1, KYAT1, LAMA1, LAMB1, LAMB3, LAPTM4B, LARP4, LARP4B, LAS1L, LBR, LDHA, LDLR, LETM1, LGI2, LGMN, LHX6, LIG4, LIMA1, LMBR1, LOC112694756, LPAR3, LPCAT4, LPIN1, LPL, LRIG1,
LRP8, LRRC15, LRRC40, LRRC59, LRRC8B, LRRC8C, LRRK1, LYAR, MACROH2A1, MAD2L1, MAEA, MAFF, MAN2A1, MAOA, MAP2K1, MAP2K3, MAPK6, MAPKBP1, MAPRE1, MARCHF3, MARCHF4, MARS2, MASTL, MB21D2, MCAM,
MCL1, MCM10, MCM4, MCM7, MCM8, MDN1, MED14, MERTK, METTL3, MFSD2A, MICA, MICAL2, MKI67, MLF2, MLLT11, MLPH, MMP1, MMP12, MMS19, MOK, MORF4L2, MPP2, MPP3, MPV17L2, MRM3,
MRPL13, MRPL14, MRPL30, MRPL39, MRPL42, MRPL47, MRPL50, MRPS30, MRPS5, MRTO4, MSMO1, MSN, MTCH1, MTF2, MTFP1, MTFR1, MTHFD1, MTOR, MVD, MVK, MYBBP1A, MYC, MYEOV, MYO10, MYO1B,
MYOF, MYPN, NAA15, NAA25, NAA50, NABP1, NANOS2, NANP, NANS, NAV3, NBPF8, NCAPD2, NCAPD3, NCAPG, NCAPG2, NCAPH, NCEH1, NDUFB8, NEFH, NES, NFATC2, NFE2L3, NFKB2, NHERF1, NID2,
NIP7, NIPBL, NKD1, NLGN2, NLN, NME1, NMT1, NNT, NOC2L, NOC3L, NOCT, NOL11, NOL6, NOLC1, NOP10, NOP16, NOP9, NOTCH3, NPC1, NPLOC4, NPM3, NPR2, NPRL3, NR2F2, NRDC,
NRGN, NRIP1, NRIP3, NRP2, NSUN2, NT5E, NTAN1, NTMT1, NTNG2, NUDC, NUDCD1, NUDT15, NUP107, NUP153, NUP155, NUP188, NUP205, NUP35, NUP37, NUP50, NUP54, NUP58, NUP62, NUP85, NUP88,
NUP93, NUP98, NXN, ODF2, OGDH, OPA3, ORC6, OSBPL3, OSBPL6, OSMR, OTUD3, OXCT1, OXSR1, P2RX5, P4HA1, PA2G4, PAICS, PAIP1, PAK1IP1, PANK3, PANK4, PAPOLA, PAQR3, PARK7, PBK,
PCBP1, PCDH10, PCDHB11, PCMT1, PCOLCE2, PCSK9, PDCD11, PDE12, PDE1C, PDE4A, PDIA4, PDK3, PDP2, PDPN, PDSS1, PEA15, PELP1, PES1, PFAS, PFKFB3, PFKFB4, PFKM, PFKP, PGAM4, PGAM5,
PHB1, PHLDA1, PI4K2A, PIF1, PIK3R4, PINX1, PITRM1, PKM, PLAA, PLAUR, PLEKHA7, PLEKHB2, PLIN3, PLK1, PLK2, PLK4, PLOD1, PLPP6, PMM2, PMPCA, PNO1, PNPLA3, PNPT1, POLA2, POLD2,
POLE, POLE2, POLE3, POLK, POLR1A, POLR2A, POLR2D, POLR3A, POLR3G, POLR3K, POMP, POP7, POTEF, PPA1, PPAN-P2RY11, PPARGC1B, PPFIA4, PPIF, PPIH, PPM1G, PPM1J, PPM1K, PPME1, PPP1R16B, PPP2R1B,
PPP2R2A, PPP3CA, PPP5C, PPP6R3, PPRC1, PPY, PRADC1, PRAME, PRC1, PRDM15, PRDX1, PRDX3, PREX1, PRKAA1, PRKCA, PRKCI, PRKDC, PRMT1, PROC, PROCR, PRPF38B, PRPF4, PRPF8, PRR11, PRR13,
PRRC2C, PSD3, PSG2, PSG7, PSG9, PSMA1, PSMA2, PSMA3, PSMA5, PSMB2, PSMB3, PSMB4, PSMB5, PSMB6, PSMB7, PSMC2, PSMC3, PSMC3IP, PSMC4, PSMC5, PSMD1, PSMD11, PSMD12, PSMD13, PSMD14,
PSMD2, PSMD3, PSMD8, PSME3, PSME4, PSRC1, PTGES2, PTGES3, PTPN1, PTPRB, PTPRF, PTRH2, PTTG1, PUM3, PUS7, PUS7L, PWP1, PXDN, PXDNL, PYDC1, QRICH1, QSOX1, QSOX2, QTRT2, RAB1B,
RABGEF1, RABGGTB, RABL3, RAC2, RACGAP1, RAD18, RAD54B, RAD54L, RAI1, RAI14, RAN, RANBP1, RANGAP1, RAP1B, RAP1GAP2, RARS1, RBFOX3, RBM12, RBM14-RBM4, RBM28, RDH11, REXO2, RFC3, RFC5, RFWD3,
RHOC, RIPOR1, RNASEH2A, RNF122, RNF24, RNF4, ROBO1, RPL37, RPL7L1, RPP30, RRAD, RRM1, RRM2, RRP12, RRP7A, RUVBL1, RUVBL2, S1PR1, S1PR3, SACK1D, SACS, SAE1, SAMD3, SAMD4A, SAMD8,
SAP130, SAR1A, SART3, SCD, SCFD2, SCG5, SCGB3A2, SCML1, SDCCAG8, SDHB, SEC14L1, SEC23B, SEC24C, SELENOI, SELENOW, SEMA7A, SERPINB2, SERPINB7, SERPINE1, SFSWAP, SFXN1, SGK1, SGO1, SH2D5, SH3BGRL3,
SH3BP4, SHC1, SHCBP1, SHPK, SIPA1L3, SKA3, SLC16A3, SLC16A7, SLC17A9, SLC1A3, SLC20A1, SLC25A15, SLC25A19, SLC25A21, SLC25A32, SLC25A39, SLC25A44, SLC25A5, SLC29A1, SLC2A1, SLC30A3, SLC35F2, SLC38A1, SLC43A3, SLC45A3,
SLC4A4, SLC4A7, SLC6A6, SLC7A2, SLC7A6, SLCO4A1, SLCO5A1, SMAP2, SMC4, SMIM29, SMPD4, SMTN, SMURF2, SNCB, SNRNP25, SNRPA, SNRPA1, SNRPC, SNRPE, SNRPG, SOAT1, SOAT2, SORBS1, SORD, SOWAHC,
SOX1, SOX7, SPAG5, SPAG9, SPARC, SPATS2L, SPC24, SPCS3, SPDL1, SPHK1, SPOCD1, SPRED3, SPRTN, SPRY2, SPRY4, SQLE, SRFBP1, SRGN, SRMS, SRRM1, SRRM2, SRRT, SRSF9, SSR3, STARD13,
STARD4, STARD8, STAT1, STIL, STIP1, STK17A, STK25, STOM, STRIP2, STXBP1, SUPV3L1, SYN3, SYNCRIP, SYTL3, SZRD1, TAC4, TACC1, TACC3, TAF5, TARS2, TASOR2, TBC1D2, TBC1D30, TBC1D4, TCERG1,
TCOF1, TCP1, TDG, TDP1, TECR, TENT5B, TERT, TFPI2, TFRC, TGFBR3, TGM2, THBS1, THSD1, TIMELESS, TIMM50, TLE4, TM4SF1, TMA16, TMC7, TMED5, TMEM11, TMEM120B, TMEM138, TMEM200A, TMEM33,
TMEM41B, TMEM69, TNFRSF10D, TNFRSF21, TNFRSF8, TNPO2, TNS1, TOE1, TOMM40, TOMM5, TOMM6, TOP1, TOP2A, TP53BP2, TPM2, TPM3, TPST1, TPX2, TRA2B, TRAP1, TRHDE, TRIM28, TRIM36, TRIM5, TRIM55,
TRIO, TRIP13, TROAP, TRPC4, TSHZ3, TSLIG3A, TSPAN13, TSPAN14, TSR1, TTF2, TTI1, TTLL4, TUBA1A, TUBA1B, TUBA1C, TUBA4A, TUBB3, TUBB4A, TUBB4B, TUBB6, TUBG1, TXN2, TXNDC5, U2AF2, U2SURP,
UACA, UAP1, UBA6, UBAP2, UBAP2L, UBASH3B, UBE2C, UBE2L3, UBE2N, UBE2T, UBE2V2, UCHL3, UCHL5, UHRF1, UMPS, UQCC1, UQCRFS1, URB1, URB2, USB1, USP2, USP32, UTP11, UTP20, UTP4,
UVSSA, VCAN, VCL, VCP, VDAC2, VPS53, VPS72, VRK1, VTA1, WBP11, WDFY2, WDR33, WDR36, WDR4, WDR62, WDR77, WNK4, WRAP53, WRN, WSB2, XPO1, XRCC5, XRCC6, YBX1, YBX3,
YWHAE, YWHAG, YWHAH, YWHAQ, ZBTB35, ZFP36L1, ZHX3, ZNF283, ZNF331, ZNF404, ZNF43, ZNF519, ZNF675, ZNF680, ZWILCH, ZWINT, ZYG11A
